Stella Excessive Novo Oogenesis GSE78149 7
Mus musculus, Enrichr library RNAseq Automatic GEO Signatures Mouse

Study: GSE78149
Set type: genes differentially expressed between conditions of a GEO RNA-seq study

Up-regulated or higher (250):
1700013H16Rik, 2610318N02Rik, 4930578G10Rik, 4930579F01Rik, A430060F13Rik, AA543401, AA623943, AC133103.4, AC133103.5, AC165294.3, Adcy2, AF067063, Agmat, Ajap1, Ajuba, Alyreffm15, Alyreffm17, Amhr2, Apom, Atcay, B020004C17Rik, Bcl2l14, Bex6, Bhlhe41, Btbd18,
Calcoco2, Ccdc160, Ccnjl, Cd63, Cd74, Cdc5lrt10, Cdc5lrt7, Chka, Chrna10, Cox8a, Cpt1a, Crxos, Cst6, Cst7, Ctsc, Cux2, Cwc22rt1, Cwc22rt2, Cwc22rt4, Cwc22rt5, Cwc22rt6, Cwc22rt7, Cyp2d41-ps, Dhx33, Dkkl1,
Dppa3, Dusp26, Eif1ad13, Eif1ad3, Eif1ad5, Eif1ad7, Eif2s3y, Elovl6, Eva1a, Exoc3l2, Fbxo15, Fcgr3, Ficd, Flvcr2, Fthl17b, Fv1, Gabbr1, Gcsh, Gm10645, Gm11517, Gm11544, Gm11546, Gm11841, Gm11843, Gm12612,
Gm12613, Gm12614, Gm12615, Gm12616, Gm12617, Gm12619, Gm12620, Gm12621, Gm12622, Gm12624, Gm12626, Gm12627, Gm12895, Gm12896, Gm13040, Gm13360, Gm13394, Gm13498, Gm15455, GM15662, Gm16367, Gm16478, GM17420, Gm18943, Gm21037,
Gm21542, GM21731, GM21915, Gm28645, Gm29013, Gm4204, Gm44487, Gm4799, Gm4850, Gm4971, Gm5117, Gm5435, Gm5541, Gm5542, Gm5543, Gm5590, Gm5612, Gm5852, Gm6189, Gm6882, Gm7285, Gm8116, Gm8752, Gm9, Gm9113,
Gm9131, Gm9531, Gna15, Gpr161, Grip2, Guca1a, Hba-a1, Hba-a2, Hcrt, Hes1, Hesx1, Hexb, Hipk1, HIST1H2AP, Hsd17b14, Icam1, Ifi35, Kdm3a, Klhl11, Kpna2rt, Krit1, L1td1, Lck, Tgs1, Lst1,
Mageb6-ps, Mfap5, Micall1, Mpl, Msantd5f7, mt-Atp8, mt-Nd2, mt-Nd3, mt-Nd4l, Mt1, Mt2, Mtrnr2l7, Nefl, Nme2, Nxf7, Obox3, Obox3-ps5, Obox6, Obox8, Pabpn1, Parp10, Pdxk, Phlda2, Plaat3, Pnlip,
Polr2f, Ppp1r2-ps7, Prame62, Pramel17, Pramel18, Pramel30, Pramel3a, Pramel3b, Pramel3c, Pramel3d, Pramel3e, Pramel42, Pramel6, Pramel7, Prkcq, Prps1, Prr23a1, Prss46, Psg16, Pygm, Rab39a, Rbpj-ps3, Rfpl4b, Rinl, RP23-402O17.1,
RP24-147O12.1, Rpl3-ps1, Rpl3l, Rpp25, Rps18-ps6, Sardh, Scd1, Sfi1, Slc13a2, Slc19a3, Slc1a5, Slc25a20, Slc27a5, Slc34a2, Slc38a3, Slc4a11, Smad7, Smtn, Spopfm2, Spz1, Stac2, Tcstv5a, Tcstv6a, Tdpoz1, Tdpoz3,
Tdpoz4, Tdpoz5, Tdpoz7, Tdpoz8, Tdpoz9, Tdpoz9-ps1, Tex101, Timd2, Tmem150c, Tmem72, Tmem92, Tnfaip8l2, Tnfrsf22, Trim43a, Trim43b, Tsx, Ubtfl1, Usp17lb, Usp9y, Utp14b, Zfp280c, Zfp352, Zfp353-ps, Zfp54, Zfp599

Down-regulated or lower (250):
Camsap3, Setd4, Mocos, Mos, Gm6863, Glmn, Zp3, Pdcd5, Ndufa8, Cirbp, Mrpl35, Abcf3, GM20721, Atp6-ps, Pfdn1, Zfand2b, Dync2li1, Cops6, Srp54a, Myo5b, Asgr2, Acp1, Arl2, Nsf, Ndufs5, Hyal2,
Dusp12, Xrcc5, Mecr, Sec22a, Zp1, Tlcd2, Ndufc2, Hsp90aa1, Gm10359, Gm10705, Gm4374, Gyg1, Cpsf4l, Uqcrq, Commd1, Patl2, 4930562C15Rik, Gm20657, Rpl37rt, Smc4, Ninj2, Apeh, Nlrp5, Sdhd, Cpeb1,
Npm2, Gm1866, Mlx, Ftdc2, Nlrp14, Cisd1, Lancl1, Intu, Crbn, Trim27, Lsm3, Ccl27a, Rpl36a-ps2, Rsph3b, Fbxw26, Fbxw20, Ooep, Ifit1bl1, Miox, Prom1, Jkamp, Dnmt1, Kdm1b, Cryl1, Rnaset2b,
Xdh, Lgalsl2, Ftdc1, Ubb-ps, Wdr76, Atp6v1g1, Tubb4b, Tdrd1, Gtsf1, Acer3, Gm15427, H1f8, Tubb6, Gm8797, Cenpm, Zfp58, Gm9791, Mia3, Pdzk1, Rpl10a-ps1, Rps13-ps2, Fbxw24, Fbxw18, Gm14443, Dgcr6,
Mcoln1, Otub1, Aven, Oas1c, H2bc4, Cst3, Cox7a2l, Arpc1b, Cd164l2, Gm9790, Serpine2, Rpa1, Gm10231, Ndufs7, Or1ab2, Hint1, Gm15452, Fstl1, Gm2810, Mapk1ip1, Sec11c, Speer5-ps1, Ldhb, Elp3, Nobox,
Astl, Gm13167, Nkd1, Oas1e, Pak2, Gm15500, Cage1, Oas1h, Gm4459, Sgf29, Dppa5a, Pdcd5-ps, Uhrf1, Tuba1c, Cimip1, Eif3m, Tmem245, Tspan3, Gm8494, Noto, Gm10175, Mrpl55, AC125149.2, Tle6, Hes6,
Rps6-ps4, Pnmt, Pdcl3, Skp1, Igfals, Pfn1, Drap1, Fbxw15, Pop5, H2ac19, Gm12671, Uchl5, Erhrt-ps, Ccno, Kdg4, Tuba4a, Mtmr14, Eif3e, Tm2d1, Cops3, Lhx8, Gm10146, Tacc3, Rdx, Thap7,
Spc24, Med17, Gdf9, Gm5776, Cldn4, Gm12918, Kdm5d, Ndufa10, Eif3g, Elp6, Zkscan3, Rpl10-ps1, Tdrd5, Sypl1, Pam16l, Mterf4, Eef1a1, Deup1, Aig1, Rpl6l, Cds1, Nlrp4f, Nipal2, Zar1, Gm10288,
Stx5a, Eif1ax, Cox7c, Gdpd1, Lpcat1, Gja4, Bud31, Gm12168, Gtf2a1l, Atp6v1e1, Zfp473, Khdc3, Gm13461, Sil1, Akr1a1, Mrgbp, Atp5f1e, Timm9, Copb2, Smarce1-ps1, Gadd45gip1, Ndufa11b, Plat, Mrps35, Mlycd,
Mrpl58, Gm21244, Disp1, Nlrp4b, Padi6, Ints12, Slbp, Lamp1, Ccdc201, Uqcrc2, Rell2, Zp2, Glrx, Elobl, Sfr1, Gm6264, Kat8, Gm44973, Il1r2, Gm8741, Immt, Ik, Gm9794, Gm10193
